CPC006 NCIH2073 6H-r406-10.0
Homo sapiens, Enrichr library LINCS L1000 Chem Pert

Set type: genes differentially expressed after treatment with a drug or compound
Resource: https://clue.io/

Up-regulated or higher (84):
- ABCC6 (ATP binding cassette subfamily C member 6)
- ACSL5 (acyl-CoA synthetase long chain family member 5)
- ADD3 (adducin 3)
- AKAP13 (A-kinase anchoring protein 13)
- AKT3 (AKT serine/threonine kinase 3)
- ALDH3B1 (aldehyde dehydrogenase 3 family member B1)
- ANKRD12 (ankyrin repeat domain 12)
- ANKRD27 (ankyrin repeat domain 27)
- ANO2 (anoctamin 2)
- APBA1 (amyloid beta precursor protein binding family A member 1)
- ASCL1 (achaete-scute family bHLH transcription factor 1)
- BABAM2 (BRISC and BRCA1 A complex member 2)
- BBS10 (Bardet-Biedl syndrome 10)
- BTF3 (basic transcription factor 3)
- C6orf62 (chromosome 6 open reading frame 62)
- CAPN6 (calpain 6)
- CASKIN2 (CASK interacting protein 2)
- CASP10 (caspase 10)
- CAV1 (caveolin 1)
- CAV2 (caveolin 2)
- CCR3 (C-C motif chemokine receptor 3)
- CD81 (CD81 molecule)
- CDC14B (cell division cycle 14B)
- CDK6 (cyclin dependent kinase 6)
- CDS2 (CDP-diacylglycerol synthase 2)
- CELF1 (CUGBP Elav-like family member 1)
- CELF2 (CUGBP Elav-like family member 2)
- CENPM (centromere protein M)
- CENPN (centromere protein N)
- CLN3 (CLN3 lysosomal/endosomal transmembrane protein, battenin)
- CYP3A43 (cytochrome P450 family 3 subfamily A member 43)
- DBI (diazepam binding inhibitor, acyl-CoA binding protein)
- DDX4 (DEAD-box helicase 4)
- DERA (deoxyribose-phosphate aldolase)
- DIMT1 (DIM1 rRNA methyltransferase and ribosome maturation factor)
- DLGAP2 (DLG associated protein 2)
- DSC2 (desmocollin 2)
- DUSP6 (dual specificity phosphatase 6)
- DYNC1LI2 (dynein cytoplasmic 1 light intermediate chain 2)
- EEF1D (eukaryotic translation elongation factor 1 delta)
- EI24 (EI24 autophagy associated transmembrane protein)
- EP300 (EP300 lysine acetyltransferase)
- EPHB2 (EPH receptor B2)
- EPM2A (EPM2A glucan phosphatase, laforin)
- ESR1 (estrogen receptor 1)
- FN1 (fibronectin 1)
- FPGS (folylpolyglutamate synthase)
- GCAT (glycine C-acetyltransferase)
- GP9 (glycoprotein IX platelet)
- GPATCH3 (G-patch domain containing 3)
- GPATCH8 (G-patch domain containing 8)
- GPRASP3 (G protein-coupled receptor associated sorting protein family member 3)
- HGF (hepatocyte growth factor)
- HUS1 (HUS1 checkpoint clamp component)
- ITGA2B (integrin subunit alpha 2b)
- KATNA1 (katanin catalytic subunit A1)
- KRT5 (keratin 5)
- KXD1 (KxDL motif containing 1)
- MBNL2 (muscleblind like splicing regulator 2)
- MFSD1 (major facilitator superfamily domain containing 1)
- MLN (motilin)
- NQO2 (N-ribosyldihydronicotinamide:quinone dehydrogenase 2)
- PCM1 (pericentriolar material 1)
- PIK3R3 (phosphoinositide-3-kinase regulatory subunit 3)
- PROS1 (protein S)
- PSMB10 (proteasome 20S subunit beta 10)
- PTPRF (protein tyrosine phosphatase receptor type F)
- RARB (retinoic acid receptor beta)
- RASGRF1 (Ras protein specific guanine nucleotide releasing factor 1)
- RETREG2 (reticulophagy regulator family member 2)
- RUSF1 (RUS family member 1)
- ST3GAL6 (ST3 beta-galactoside alpha-2,3-sialyltransferase 6)
- TFDP1 (transcription factor Dp-1)
- UTP25 (UTP25 small subunit processome component)
- YWHAE (tyrosine 3-monooxygenase/tryptophan 5-monooxygenase activation protein epsilon)
- ZNF783 (zinc finger protein 783)
- ZNF787 (zinc finger protein 787)
- ZNF79 (zinc finger protein 79)
- ZNF821 (zinc finger protein 821)
- ZNF83 (zinc finger protein 83)
- ZNF91 (zinc finger protein 91)
- ZNHIT2 (zinc finger HIT-type containing 2)
- ZNHIT3 (zinc finger HIT-type containing 3)
- ZNHIT6 (zinc finger HIT-type containing 6)

Down-regulated or lower (69):
ADCK2 AKR1B1 ANAPC5 AP1M2 APBB2 ARHGAP25 ASPH ATP6V1D AURKA AVEN BAGE BATF BBIP1 BCR BEX4 BMP15 BZW1 CDX1 CEP131 CEP68 CHD7 CHD8 CLCNKB CLU COL2A1
COPZ2 CORO1A CTBP2 CYP4A11 DSN1 DTX2 ECPAS EFHD1 ENSA ESRRA FAM149B1 HNRNPAB HOMER2 HSPG2 IGFBP1 IL22RA1 ITGB3BP JMJD7 JPT2 KDR KIAA0319L KLHL9 KXD1 LINC01565 LMX1B
MAP2K5 MARF1 MIA2 MTCL1 NOX1 NPAS2 NPM1 NRG1 NRIP3 PCLAF PIGF RFX5 SH3BP5 SLC5A6 TBC1D1 TCP11L1 TM9SF1 TSPAN4 XBP1
